Gene list: TRPM7
Species: Homo sapiens
Database: Enrichr library LINCS L1000 CRISPR KO Consensus Sigs
Set type: genes differentially expressed after knockdown, knockout, mutation or overexpression of the named gene
Resource: https://maayanlab.cloud/sigcom-lincs/#/Download

Up-regulated or higher (247):
AAAS, ABHD10, ACADM, ACTA2, ADCY3, ADD3, AKR7A3, ALDH2, ANO1, ANP32E, ANXA6, AP3S1, APOD, ASF1B, ASMTL, ATP5F1D, ATP5MC2, BBOX1, BGN, BHLHE41, BIRC5, BUB3, C2CD5, CA9, CADPS2,
CALML3, CAMP, CBX7, CCDC91, CCNF, CCP110, CD79A, CD81, CDC42EP4, CDC7, CDCA4, CDKN2C, CETN2, CHPT1, CLDN10, CLEC11A, COL6A2, COPS7A, COXFA4L2, CPOX, CREB3L1, CRYBG1, CTDSPL, CXCL12, DCXR,
DDX11, DGKZ, DGLUCY, DHFR, DLGAP5, DLK1, DPEP1, DSCC1, EEF1D, EIF1AY, EIF4B, EIF4E, ELN, ENG, EPHB3, EPHB4, FAM3C, FASN, FBLN5, FBXO2, FCGRT, FGFR3, FOXM1, FTO, FXYD1,
GABRP, GALNT6, GATM, GOLGA8H, GRAMD1C, GRB14, GRB7, GUSB, HEATR1, HELLS, HIP1R, HLA-DOB, HLA-DQA1, HNRNPA3, HNRNPL, HOXC6, ICMT, IDH2, IFITM1, IFITM2, IGFBP4, IGLL1, IL2RG, IMPA2, IMPDH2,
INPP5F, ISLR, ISYNA1, JCHAIN, KHK, KIF11, KIF15, KIF20A, KIF20B, KLK6, KRT14, KRT23, KRT5, KRT6B, LAMP5, LBR, LGALS1, LIG1, LIMA1, LMNB2, LSR, LTF, LY6D, LY6E, LY75,
LYPD3, LZTFL1, MARCKSL1, MAZ, MCM4, MDFIC, MDK, MED24, MEF2C, METRN, MGLL, MGP, MIA, MICU2, MPHOSPH9, MS4A1, MTA1, MUC5AC, MXD3, MYBL1, MYBL2, MZB1, NBEAL2, NDC80, NDRG2,
NEK2, NETO2, NKG7, NR2F1, NR2F2, NRN1, NTRK2, NUCB1, NUCKS1, NUSAP1, NUTF2, OGDHL, OLFM1, OLFM4, OXA1L, PAFAH1B3, PBLD, PBX1, PEBP1, PI3, PLCG2, PLEKHA5, PLK1, PLTP, POLE2,
PPDPF, PRKDC, PSIP1, PTP4A2, PTX3, PUF60, PWP1, RAB21, RAB40B, RAD51AP1, RARRES1, RHCG, RNASEH2A, RNH1, RPS4Y1, RUVBL1, S100A7, SACS, SAXO6, SDC1, SDHA, SERPINB3, SERPINB9, SERPINE2, SFRP1,
SIRT3, SLC17A9, SLC22A4, SLC25A1, SLC25A11, SLC2A4RG, SLC3A1, SLC6A8, SMTN, SNCAIP, SORBS3, SORL1, SPARC, SPCS3, SPINT2, SRGN, SRPX, STX2, SUB1, TACSTD2, TAGLN, TAPBP, TBC1D31, TBCD, TCN1,
TDP1, TEAD4, TFF1, TFF3, TMBIM6, TMEM109, TMPO, TMT1A, TNK2, TPM2, TPPP3, TRIM28, TROAP, TSPAN5, TSPO, UAP1, UNG, VDAC1, WASHC4, YKT6, ZMYM3, ZNF185

Down-regulated or lower (244):
ABHD4 ACLY ACSL1 ADAM10 ADNP AFF4 AGAP1 AGR2 AIM2 AKR1B1 AKR1B10 AKR1C1 AKR1C2 AKR1C3 ALDH3A2 ALOX5AP ANKRD10 ANXA3 AP1S2 APBB2 ARHGEF3 ARL4A ASNS ASS1 ASXL2
ATF3 ATP6V1C1 BAG2 BEX3 BIK BTG2 BTG3 C1QA C3 CADM1 CAP2 CCDC6 CCDC86 CCL20 CD14 CD55 CD69 CDKN1A CEACAM6 CEBPG CFB CHAC1 CHIC2 CITED2 CKS2
CLEC2B CNIH4 COL11A1 CPD CPE CSNK1A1 CXADR CXCL10 CXCL11 CXCL13 CXCL8 DCBLD2 DDIT3 DLC1 DNAJA1 DNAJB1 DNAJC12 DNAJC3 DPP3 DSP DUSP1 DUSP10 DUSP5 EDEM3 EDIL3
EGR1 EGR2 EGR3 ELL2 EVI2A EXT1 FHL1 FLRT3 FOSB FOSL2 FRS2 FUCA1 FYB1 FZD3 GAB2 GADD45A GASK1B GBP2 GDE1 GGCX GLA GLRX GNA13 GNAS GNG11
GOLT1B GPRC5A GPX3 GSK3B GSR GULP1 HACD3 HDGFL3 HMGCS1 HMOX1 HSPA1A HSPA6 HSPB1 HSPE1 HTR2B IER5 IFI27 IFRD1 IL1B IL1R1 IL6 IL6ST IRS2 ISG15 ITCH
JUNB KDM6A KLF9 KMT5B KPNA4 KRT18 KYNU LAPTM4B LSM5 LY96 MAFB MAP1LC3B MAP3K2 MAP4K4 MCL1 MDM2 MFAP5 MGAT4A MITF MMD MOB4 MOCOS MRPL18 MRPS30 MS4A4A
MTX2 MVP MXRA5 MYC MYO1B NDFIP1 NEU1 NFKBIA NOTCH2 NOTCH2NLA NPC1 NPY NR3C1 NR4A2 NRCAM NRP1 ODC1 OSBPL9 OSER1 P4HA2 PANX1 PEG10 PFDN4 PHACTR2 PIEZO2
PIGP PLA2G2A PMAIP1 PPP1R15A PPP2CB PREPL PSMA6 PTP4A1 PTS PTTG1IP RAB3GAP2 RAB5IF RBP4 RC3H2 RDX REEP5 RGS16 RHOBTB3 RIN2 RIT1 RNFT1 ROBO1 RPS6KA3 SAMSN1 SATB2
SC5D SCARB2 SCEL SCYL2 SERINC1 SGCB SIK1 SLC1A3 SLC2A6 SLC7A11 SMPDL3A SNAI2 SORT1 SPTAN1 SST SSX1 STAM TENT5A TFPI2 TIMM8B TIMP2 TIPARP TM4SF1 TMEM185B TNS3
TOX3 TRIB3 TRIP12 TSC22D1 TXNDC9 UBE2E1 VGLL4 VSIG4 WASL WDR26 WSB1 YAP1 YME1L1 YRDC ZBTB10 ZEB2 ZKSCAN1 ZNF117 ZNF394
